# Sulindac-23 mg/kg in Corn Oil-Rat-Liver-3d

Organism: Rattus norvegicus
Source: Enrichr library DrugMatrix
Set type: genes differentially expressed in rat or human cells and tissues after a compound
Resource: https://ntp.niehs.nih.gov/drugmatrix/

Up-regulated or higher (287):
Gadd45a, Adra1b, Pkn3, Gc, Cdk5, Sert1, Isyna1, Apoe, Cyp3a23-3a1, Gorasp1, Adam10, Zfp536, Tacr1, C3, C9, Rai14, S100b, Fgb, Tln2, Srcin1, Erp29, Osgin1, Chst10, Tp53, Pilrb2l2,
Plat, P2rx2, Nipsnap1, Pkd2, Dohh, Syt11, Tnfrsf11b, Phlda3, Slc14a2, Tmem176a, Ccdc174, Pld2, Lamtor1, Bsg, Clu, Orm1, Asic3, Itih3, Trappc6a, Slc4a1, Serpina3n, ARD1, Flna, Alb, Gsta3,
Abhd14b, Ebf1, Klkb1, Foxa3, Fzd5, Pip5k1c, Cyp3a18, Arhgap8, Cdc45, Mrps5, Pcyt1a, SULT1C1, Capn15, Hrg, Gzma, Furin, Anapc2, C9h2orf69, Spp2, Prodh1, Npy1r, Smim14, Ppm1f, Ehhadh, Lrp1,
Gna15, Hcfc1r1, Foxa2, Emc6, Ccng1, Slc7a9, Sycn, Rhoc, Serpina10, Nrbp2, Nupr1, Decr1, Ncoa3, Slc10a1, Dhrs1, Hand1, Asgr2, Suox, F10, Ppp4r3a, Apobec1, Pcmtd2, Cd302, Trap1, Capn9,
Pcsk7, Gsta2, Abi1, Arf5, Spon2, Hpn, Psme4, Lcn2, Mapk14, Gnmt, Ypel3, Slc6a18, Zranb3, Azgp1, Khk, S100a1, Tnfsf12, Abcb11, Mat1a, Hp, Hacl1, Adra1d, Serpini2, Lsr, LOC120101643,
Sdf2l1, Mgat3, Smad5, Vps51, Baat, Pck1, Pirb, Ceacam9, Sms, Cyp1a1, Slc6a11, Apoa1, Gpr176, Ceacam3, Stx1b, Fbxw5, Slc27a2, Vdr, Fth1, Serping1, Fkbp1a, Gpr12, Pabir1, Gatad2b, Pgap6,
Acadl, Rnd2, Slpi, C4bpa, Pklr, Chrna1, Creb1, Kmt2b, Eci3, Sdc2, Tmem205, Cyb5a, Cyp1b1, Desi2, Nrbp1, Trnt1, Ap2b1, Odc1, Hrk, Myd88, Setd1a, Slc17a5, Slc22a7, Tmt1a, Prpsap2,
Acaa1b, Bach1, Acox1, Shmt2, Serpina3m, B3gnt7, Akap4, Folr1, Sult1e1, Pemt, Ccr5, Prodh2, Atp1a3, Uox, Haao, Acsl4, Slurp1, A2m, Cyp4f6, Gstp1, Slc7a7, Cyp17a1, Ndufb8, Stmp1, Prap1,
Jtb, Zp3, Gda, Srrm2, Tbca, Nradd, Crmp1, Leng9, Gpha2, Dusp2, Adra2b, Pdia4, Abtb2, Banf1, Cpn1, Sars1, Mecp2, Amacr, Zfp36l1, Slk, Slc28a1, Cxcl16, Glyatl2, Myo9a, Zfp787,
Grik5, Tst, Vps33b, Katnbl1, Fabp1, Grpr, Fbp1, Tnf, Lage3, Inmt, Ibsp, Marchf9, Aipl1, Ghdc, Cyp1a2, Sod1, Col18a1, Vipr1, Clcn1, Sstr2, Adora1, Psmb3, Polr2i, Sult2a1, Cyp2c11,
Unc5a, Slc22a18, Mgat1, Usp2, Il2rb, Copb2, Nedd8, Slc6a5, Vamp4, Exosc2, Cxcl1, Muc17, Kcna2, CES5, Slc7a12, Tnfrsf8, Naxe, Cyp2c6, Mbd3, Tpsb2, Gfra3, Grm7, Gnb1, Cavin3, Adam15,
Dnajc3, Inpp5b, Dapk1, Ywhag, Proc, Id3, Hspa8, Mobp, Agxt2, Ptpn7, Rrp7a, Sh2b1

Down-regulated or lower (313):
Aadac, Abat, Acaa2, Acadm, Acat1, Acly, Acox2, Acy1, Adh1c, Adi1, Adora3, Adss2, Adtrp, Ahcy, Aifm1, Akr1c14, Akr1d1, Akr7a3, Aldh3a2, Aldh6a1, Ankrd13c, Aox1, Apcs, Apoa2, Apoa5,
Apoo, As3mt, Atf3, Atp1b1, Atp5f1c, Atp5f1d, Atp5mc1, Atp5mc2, Atp5mc3, Atp5mf, Atp5pb, Atp5po, Atp6ap2, Avpr1a, Babam2, Bcap31, Bckdhb, Bet1, Bkgd, Bri3, Btf3, C1qa, C1qbp, C1qc, C2,
C4bpb, Ca3, Calm2, Cbs, Ccl6, Ccs, Cd74, Cdc42, Cdc50a, Cdk1, Cdo1, Cdv3l1, Cept1, Cfi, Chmp5, Churc1, Cideb, Cisd1, Clk4, Clpx, Cltc, Cmbl, Cmpk1, Cox5a, Cpt1a,
Crem, Crot, Csad, Cth, Cxcl12, Cxxc5, Cycs, Cyp2a2, Cyp2c22, Cyp2e1, Cyp51, Cyp7a1, Dctpp1, Dcxr, Ddc, Depp1, Dgat2, Dhtkd1, Dmgdh, Dnaja2, Dstn, Dync1i2, Dynll2, Echdc2, Echs1,
Ei24, Emc3, Enpp2, Ephx1, Ephx2, Ergic1, Erlin1, Esd, Etfb, Ethe1, Fbxo9, Fh, Fkbp11, Fmo1, Fmo3, Fmo5, Ftcd, G0s2, G6pc1, Gamt, Gbe1, Gck, Gckr, Gjb1, Gk,
Glul, Gstm1, Gstt3, Hacd2, Hadh, Hao2, Herpud1, Hibadh, Hmgn1, Hnrnpk, Hnrnpm, HSD3B, Hspa5, Hspe1, Icam1, Inhbe, Insig2, Itpa, Klf6, Klf9, Pnp, Kmo, Kynu, Lamp1, Lcat,
Ldha, Ldhal1, Lhpp, Lipc, Litaf, Lman1, Ltap1, Magt1, Maob, Map2k5, Mdh2, Mgst1, Mif, Mpc1, Mpnd, Mrfap1, Mrpl15, Mrpl16, Mrps23, Mtch2, Myh9, Ndufa3, Ndufa5, Ndufb10, Ndufb11,
Ndufv2, Nfe2l2, Nipsnap3a, Nit2, Nlgn2, Nme2, Npm1, Nr1h4, Nsdhl, Nt5e, Nudt4, Otc, Pacc1, Pah, Pbld1, Pcbp1, Pdia3, Pecr, Perp, Pfdn5, Pgk1, Pgrmc1, Phb2, Plpbp, Plpp3,
Pmpca, Pon1, Pon2, Popdc2, Ppa1, Ppp1r3c, Prdx1, Psma2, Psma5, Psma6, Psmd2, Psmg1, Pttg1ip, Rab5if, Ran, Rarres2, Rbis, Rbm39, Rbp1, Rcl1, Retsat, RGD1561181, RGD1564906, RGD1565157, Rida,
Rnase4, Rnf128, Rnf130, Rnf19a, Rpl10, Rpl10a, Rpl12, Rpl23, Rpl32, Rpl35a, Rpl39, Rps10, Rps11, Rps15, Rps17, Rps19, Rps20, Rps3a, Rps6, Rps8, Rpsa, Rraga, RT1-Da, Sc5d, Scp2,
Sdcbp, Sdhb, Sdhd, Sec11a, Sec11c, Sec23b, Secisbp2l, Selenof, Selenoi, Selenop, Selenow, Serp1, Serpina3c, Serpind1, Slc25a3, Snw1, Spcs3, Ssr2, Stmn1, Stradb, Stt3b, Sub1, Swi5, Sypl1, Tars1,
Tcp1, Tfrc, Timm10, Timm23, Tm4sf4, Tmed2, Tmed7, Tmed9, Tmem14c, Tmem256, Tpt1, Tram1, Trappc13, Tsc22d1, Tsen34, Tsku, Tspan12, Tubb4b, Txn1, Ubl3, Ugdh, Ugp2, UGT1A6, Ugt2b15, Upb1,
Uqcrc2, Uqcrh, Urah, Uso1, Vdac2, Vdac3, Vegfa, Vtn, Wbp2, Wfdc2, Yipf1, Yipf5, Zfand6
